# Ets1 Confers Context-Dependent Notch GSE138659 1

Organism: Homo sapiens
Source: Enrichr library RNAseq Automatic GEO Signatures Human
Set type: genes differentially expressed between conditions of a GEO RNA-seq study

Up-regulated or higher (250):
EDEM2, ZNF410, TMOD1, CKB, ATP6V1G1, LDLR, AP1S1, SPOP, UBALD2, CHMP2A, CHI3L2, CPLX1, MOSPD3, TLE2, LSS, NARF, FMR1, TSPAN5, SAMTOR, E2F7, FBXO5, RPL13A, LMO7, SDCBP, GRN,
PRDX5, TSPAN15, PTMS, KDM4B, FGFR1OP2, ARF4, SCD, WASL, GMFB, APLN, GPR18, RYK, ERG28, BTBD3, HLA-A, GARRE1, KDM3A, GPR107, IFNGR1, ARL2, PLP2, PDZD11, CTTN, TMEM9, CDK19,
DCP2, INSIG1, FBXO8, KDM1B, RETREG3, CAMK1D, CHST15, PPME1, DYNC1LI2, PKIA, UBE2K, ANKRD13C-DT, MIMS2, RACGAP1, DDIAS, NUDT18, PAK4, RAD51AP1, LINC03040, RNF121, BLVRB, SMIM14, ARLN, TWF1, PDK3,
NBR1, PPP1R21, SPC24, RAB28, JKAMP, NR1H2, ZFAND6, EBP, MORN3, TPM1, MVD, C6orf89, TADA2B, MED31, SELENOW, ANG, TJP3, RINL, ATG9A, CASP7, QPRT, SRGAP2B, KRABD4, PXN, HSBP1,
TRAK1, PDK1, ACTG2, STX12, FANCL, TM2D1, PDXP, STIL, RBM38, RCOR2, MMAB, NDC80, KIF15, TSC22D3, SELENOT, SMPD1, CHMP3, PBK, IDI1, DAB2IP, MORF4L1, LMBRD1, FDPS, ANLN, PROSER2,
SDHAF4, ZNF367, CACUL1, C5orf15, ENTPD4, PDCL, CTDSP2, TMEM106C, AKT1S1, CIAO2A, ID2, GTF2A2, DHCR24, MTURN, ALG12, TIFA, G3BP2, PUDP, NUDT1, VPS26A, HMMR, IQCE, GLIPR2, PAIP2, YWHAH,
KANK2, ATP6V1B2, TPMT, TAL1, SLC6A8, ZBTB22, PLXNC1, CMPK1, MRFAP1, CLMN, KBTBD2, SNX3, PTRHD1, HACE1, CEP19, ZNF318, PLOD1, H2AC20, PIN4, IL10RB, PPP1R15A, RPL17-C18orf32, MICAL2, ADAM9, RNF125,
PPFIA4, PLEKHA2, YPEL5, DAD1, PFKFB4, RBFOX2, WDR45B, TMEM59, RRN3P3, ZNF821, NUDT14, ZNF654, MIEN1, TTLL7, TRAM1, FZD1, ZFAND2A, STC1, DMTN, MIEF2, ZDHHC4, SRSF5, DNASE1, SYNE2, DBI,
B3GLCT, ENDOV, DMXL2, PNRC2, CA9, MVK, RNF144A, MXI1, LRRC75A, FAM162A, IL9R, LPIN2, BRK1, HIP1, BUB3, CAMSAP2, LGALS1, MSMO1, HMGB2, NDRG1, RNF139, BBS2, P4HA1, SC5D, GOLGA2P7,
BNIP3, GPR146, TMEM18, SERF2, MAPK7, MRPL54, ACAT2, TMEM41B, LGMN, CCNE2, TFDP2, HDHD2, PNPLA8, FAM234B, FBXO34, ALDOC, CRYBB2P1, TBCEL, ACVR1B, TBPL1, MYL6, PFKFB3, COMMD6, MORF4L2, CIC

Down-regulated or lower (250):
AAR2, ABHD17B, ABHD5, ACAP1, ACTG1P11, ACTG1P2, ACTL8, ACTR1A, AEBP1, AFG2A, AMD1, AMER1, AMZ2, ANGPT1, ARHGAP1, ARL13B, ATAD3A, ATAD3B, ATP2A1, BROX, CACNA1A, CACNA1H, CAD, CALR, CAP1,
CARMIL2, CARNMT1, CD40LG, CD82, CDC7, CEBPE, CELSR3, CHD1, CHST12, CLUH, CMTM6, COMTD1, CPNE7, CPT1A, CTSW, DDX10, DDX51, DENND1C, DGKA, DLAT, DNAJB1, DNAJC2, DOCK8, DUS1L, DUSP7,
DUXAP9, EFEMP1, ELMO3, EPHB4, ETS1, FAH, FARSA, FERRY3, FKBP11, FLNA, FPGS, FZD6, GATA3, GCDH, GDAP1, GEMIN5, GLMN, GMDS, GOLGA8J, GOLGA8N, GOT2, GOT2P2, GOT2P3, GPA33, GSPT1,
GTF2E1, GTPBP4, HEATR1, HES1, HHIP, HINT3, HLA-DOB, HMG20A, HNRNPL, HSPH1, IFFO2, IFT57, IL16, IRGQ, ITGA10, KCNJ14, KLHL6, KPNA1, KPNB1, LAIR1, LARP4, LAT2, LCK, LCP2, LEPROTL1,
LETM1, LGALS9, LIMD2, LIMS2, LRFN4, LRRC18, LRRFIP1, LTBP4, LYRM7, MAFK, MARS2, MAT2A, MED22, MICAL1, MLKL, MRI1, MROH6, MRPL12, MRPS27, MRRF, MTPAP, MYBBP1A, MYC, MYH9, NABP1,
NAPEPLD, NFKBIE, NID2, NLN, NLRC3, NOC2L, NOC3L, NOP14, NOTCH1, NPEPL1, NRROS, NRXN2, NUFIP1, NUFIP2, NUP93, OPRL1, P2RX5, PAG1, PCSK7, PDCD11, PDCD7, PIANP, PLA2G12A, PLEKHG4, PLK3,
POLG2, POLR1G, PORCN, PPA1, PPARGC1B, PPIP5K2, PPP1R18, PRKCB, PRKD2, PRPF38B, PRSS57, PSME3, PTDSS2, PTPN11, PTPN6, PUS7, PVRIG, RAB14, RABGGTB, RASGRP2, RCOR1, RFX7, RGPD1, RNF166, RRP12,
RSL1D1, SAMD4B, SCARB1, SEC14L1, SF3B2, SFPQ, SH3BP2, SIDT1, SLA2, SLAMF8, SLC25A30, SLC25A45, SLC2A6, SLC43A3, SLC4A11, SLC7A5P1, SLCO4A1, SMAGP, SMIM24, SOX5, SRPK1, STX16-NPEPL1, STYX, TAOK3, TBC1D10C,
TCERG1, TELO2, TERT, TESPA1, TFAP4, TFEC, THAP6, TMEM86B, TNPO2, TRMT2A, TRMT61B, TRPM2, TSPAN7, TTC16, TTC39C, TTI1, TUFM, UBE2V1, UCHL5, UNC13D, VARS2, VAV3, VDAC2, VIPAS39, VWA7,
WASHC4, WDR3, WDR36, WDR43, WDR75, XPO5, YBX2, ZAP70, ZFP36L2, ZMYND19, ZNF121, ZNF124, ZNF202, ZNF276, ZNF398, ZNF526, ZNF561, ZNF562, ZNF587, ZNF587B, ZNF778, ZNF783, ZNF81, ZP1, ZSCAN22

Study: GSE138659
